PATL1
Homo sapiens, Harmonizome dataset LINCS L1000 CMAP CRISPR Knockout Consensus Signatures

protein associated with topoisomerase II homolog 1 (yeast).  (NCBI Entrez Gene Database, 219988)

Link: https://ncbi.nlm.nih.gov/gene/219988
Set type: gene perturbation
Association: gene-gene associations by differential expression of gene A following perturbation of gene B
Measurement: gene expression by L1000 assay

Increased expression (250):
RPS4Y1, CEP15, ADI1, MEN1, CCP110, CXCL12, NUSAP1, IDH2, DCXR, PRUNE2, DHDDS, MSMO1, RHOB, DEGS1, POLE2, TEX30, AMACR, HMGCS1, CETN2, GATM, RAMP1, BEX1, MLF1, CPVL, PRKACB,
CD9, PCP4, ARID4A, RFC5, PLGRKT, ABHD10, RNASE6, DNAJC6, MS4A6A, EIF1AY, DEFB1, PPP1R3C, KDM5D, BIRC5, TUBB2A, TXNDC9, GNAQ, FASN, SLC25A14, LACTB2, SNX10, LAMP5, SYBU, NVL, NT5DC2,
MELK, CGRRF1, EMX2, TMT1A, RLIG1, ITGB3BP, FAR2, S100A7, DRC9, PLTP, BBOX1, PCCB, CD99, SERPINA3, SORBS3, TM7SF2, GRB7, VWA5A, ALCAM, ACAT1, PRIM1, FCER1A, NME5, CSTA, SLC27A5,
TEX2, SPARC, MAOA, ARHGEF10, IL17RB, SELENOP, LOXL1, CRYL1, OGDHL, ENO2, SPCS3, ALDH4A1, GCA, FLOT2, TMEM45A, NFE2L2, SKIC8, IFT46, HS3ST2, ECI2, GLYAT, KCTD12, DAXX, ZNF589, CLEC11A,
LZTFL1, SAXO6, ASMTL, ESD, PIPOX, CRIP2, DIXDC1, SERPINF1, CENPU, GIT1, CLDN8, ZBED1, TSPYL5, GINS1, SINHCAF, PIN1, DERA, CDC42, GAP43, MDK, FXYD2, RBM3, FST, NETO2, ORC4,
CYFIP2, PFDN5, WASHC3, H2AC25, SSX2IP, GYPC, JUND, SPOCK1, WWOX, PRKCQ, CLU, PNMA2, DDAH2, CHI3L1, DYNC2H1, NME4, FGGY, LSM2, RNF167, GTPBP8, CEP70, MYCL, FABP7, PLPPR1, HOPX,
COMMD8, HSD11B1, OSBPL8, RUVBL1, PINLYP, VRK3, TMEM231, AKAP12, RTN1, HOXC6, CCR2, ACOT7, SDHAF3, PPP2R3A, AP2S1, METRN, ZNF175, ATOX1, FADS1, YPEL1, ADRA2A, DHCR24, BBOF1, CREBL2, TUBA1A,
CBR4, HSPA2, NPEPL1, AHCY, AGPAT5, SH3GL3, EMILIN1, DCK, NCAM1, MSRB1, ID4, TMSB15A, CDO1, NUDT11, NUDT1, TFDP2, LGALS1, POLDIP2, THAP10, NDUFB7, SELL, WASHC4, CXCL14, POGLUT2, TBXA2R,
AHI1, DIRAS3, SRPX, PCCA, DSCC1, DCUN1D1, TFPT, SPA17, ELOVL6, GAMT, RXYLT1, SEC14L2, PXMP2, DNASE1L3, IGFBP2, BPHL, NINJ2, MIPEP, NOTCH3, HTRA1, OAT, BGN, NSL1, PRDX3, IFT52,
HPF1, LYN, SLC5A6, NUBPL, MAGEH1, BAMBI, AQP9, KHK, UBR7, PSME1, RIC8B, IDI1, TPM4, YEATS4, PECR, CCNB1IP1, KCNJ16, BCL7C, RPS6KA2, DPYSL2, CENPX, CPOX, CIAO3, ALK, CRYM

Decreased expression (249):
SERPINA1, EGR1, LUM, MET, CHP1, KRT17, GBP2, CEACAM1, AKR1B10, KRT23, XIC, HSPA1A, TM4SF1, KLF5, SPINK1, DOCK9, GPX2, ID1, CXCL10, SLPI, PFKFB3, SCGB2A1, NFKBIE, AKR1C2, AKR1C1,
SCGB1D2, MECOM, AKR1C3, AMIGO2, BTBD3, CEACAM6, GABRP, CLEC2B, PLPP2, FOXF1, DNAJA3, HMGCS2, GASK1B, MAGEA3, LGALS3BP, RHOBTB3, IL32, IER5, MYOF, GCNT3, GBP1, LAPTM4B, GABRE, FNDC3B, PHACTR2,
PCNA, AGR2, HSD17B2, KLK10, AUTS2, S100P, CD55, TFF3, PDGFD, TNFRSF10B, PSCA, POSTN, CDA, SERPINB5, LAMB3, C3, NR4A2, FOSB, CXCL11, AREG, MARCKS, FOXO1, DUOX2, BST2, HMOX1,
SNAI2, MMP2, WARS1, ENC1, GRK5, RGS13, CHAC1, ABCC1, IKBKE, ASNS, DNAJC3, MTUS1, TCIM, SCGB2A2, STC2, FXYD5, TNNC1, ABLIM1, EGR2, CXCL13, ARHGEF2, C21orf91, FXYD3, COL15A1, TIMP1,
SCARB2, TRIM22, TBX3, LGALS4, PTCH1, EXT1, RGS16, TFF2, ITPR3, S100A4, TPD52, NBPF10, EPCAM, MYC, NEAT1, TASOR2, MTCL1, TNS3, PLCB4, FN1, IL6ST, KLF4, UPK1B, DNAJA1, KLK11,
LY6E, APOBEC3A, LGALS13, ACSL1, OASL, VNN1, ATP2A2, FOXF2, OLFML2A, GOLGA8A, PODXL, PLEKHM1, RSAD2, MITF, RABGAP1L, MIR22HG, ZC3H12A, HSPA6, TRIB1, GIMAP4, COL6A3, CCL8, MARCHF6, EREG, MSX1,
IL1RN, CCL20, FZD10, COL3A1, COL5A2, CP, DSP, CX3CL1, DTX4, SIK1, IRF1, YAP1, CEBPB, OGT, COL5A1, GRIA2, ARID4B, EPS8L2, IGF2R, TGFB1, IL6, XAF1, MMP7, RIN2, SOX4,
HLA-B, DDX21, KMT5B, DLX5, B4GALT1, PPARG, BIRC3, ISG15, MYBPC2, IDO1, LAMB1, TFF1, MYLIP, CXCL8, SLC2A5, ALOX5AP, MICAL2, AIM2, HSPA5, RUNX1T1, RANBP2, SLC2A1, NPC1, MLPH, ANO1,
ZBTB35, ADNP, CBX1, ITGA6, ANXA10, EGR3, DCHS1, ARL14, SLCO4A1, TPBG, ABCG1, RELB, CTSA, TAP1, RGCC, PLK2, TRPA1, JUP, TNFRSF21, TRIM16, TNFSF10, GNA11, ECM1, OLFM4, ABCC10,
KRT18, LAMC2, CHMP3, TGOLN2, RPS6KA3, ARHGEF12, KRT14, MRPS30, PFN2, GOLM1, CXCL9, POU2AF1, RPS6KA5, ADM, EIF5A, GPRC5A, TMPRSS4, ETS1, PIGG, HLA-F, MPPED2, MBNL2, BTG2, HECA
